# LJP005 MDAMB231 3H-trametinib-3.33

Organism: Homo sapiens
Source: Enrichr library LINCS L1000 Chem Pert
Set type: genes differentially expressed after treatment with a drug or compound
Resource: https://clue.io/

Up-regulated or higher (30):
IGHD IGKV1-5 SIRT3 MSX1 PGGHG ARMCX3 SELENOW EFHD1 EPAS1 PLPP3 DLK1 GATA3 RDX EFEMP1 IGLJ3 IGLV2-23 ALDH1A1 GLUL BAMBI AKR1C1 LSM5 NFKBIA MFAP5 GOLGA8A IGHM
AKR1C2 CDKN1B KIF14 ID3 PENK

Down-regulated or lower (90):
- ADRB2 (adrenoceptor beta 2)
- AHNAK2 (AHNAK nucleoprotein 2)
- AQP3 (aquaporin 3 (Gill blood group))
- ARHGEF2 (Rho/Rac guanine nucleotide exchange factor 2)
- AZGP1 (alpha-2-glycoprotein 1, zinc-binding)
- BACE2 (beta-secretase 2)
- BMP2 (bone morphogenetic protein 2)
- BPI (bactericidal permeability increasing protein)
- CCND1 (cyclin D1)
- CD24 (CD24 molecule)
- CD74 (CD74 molecule)
- CDCA4 (cell division cycle associated 4)
- CEACAM6 (CEA cell adhesion molecule 6)
- CFLAR (CASP8 and FADD like apoptosis regulator)
- CHST1 (carbohydrate sulfotransferase 1)
- CTSS (cathepsin S)
- CXCL8 (C-X-C motif chemokine ligand 8)
- CXCR4 (C-X-C motif chemokine receptor 4)
- DUSP4 (dual specificity phosphatase 4)
- DUSP6 (dual specificity phosphatase 6)
- DUSP7 (dual specificity phosphatase 7)
- ELK3 (ETS transcription factor ELK3)
- EMP1 (epithelial membrane protein 1)
- ENC1 (ectodermal-neural cortex 1)
- EPHA2 (EPH receptor A2)
- ERAP2 (endoplasmic reticulum aminopeptidase 2)
- EREG (epiregulin)
- ETV1 (ETS variant transcription factor 1)
- ETV5 (ETS variant transcription factor 5)
- F2RL1 (F2R like trypsin receptor 1)
- FOSL1 (FOS like 1, AP-1 transcription factor subunit)
- GLIPR1 (GLI pathogenesis related 1)
- GNG11 (G protein subunit gamma 11)
- HBEGF (heparin binding EGF like growth factor)
- HMGA2 (high mobility group AT-hook 2)
- IER3 (immediate early response 3)
- IFI16 (interferon gamma inducible protein 16)
- IKZF1 (IKAROS family zinc finger 1)
- ISG20 (interferon stimulated exonuclease gene 20)
- ITGA3 (integrin subunit alpha 3)
- ITGA6 (integrin subunit alpha 6)
- JAG1 (jagged canonical Notch ligand 1)
- KRT23 (keratin 23)
- LOC728855
- LOXL2 (lysyl oxidase like 2)
- LTF (lactotransferrin)
- MAFF (MAF bZIP transcription factor F)
- MARCKS (myristoylated alanine rich protein kinase C substrate)
- MCL1 (MCL1 apoptosis regulator, BCL2 family member)
- MMD (monocyte to macrophage differentiation associated)
- MSLN (mesothelin)
- MYC (MYC proto-oncogene, bHLH transcription factor)
- NAV3 (neuron navigator 3)
- NELL2 (neural EGFL like 2)
- NETO2 (neuropilin and tolloid like 2)
- PCSK1 (proprotein convertase subtilisin/kexin type 1)
- PELI1 (pellino E3 ubiquitin protein ligase 1)
- PHLDA1 (pleckstrin homology like domain family A member 1)
- PHLDA2 (pleckstrin homology like domain family A member 2)
- PIP (prolactin induced protein)
- PLAT (plasminogen activator, tissue type)
- PLAUR (plasminogen activator, urokinase receptor)
- PMAIP1 (phorbol-12-myristate-13-acetate-induced protein 1)
- PODXL (podocalyxin like)
- PRKACB (protein kinase cAMP-activated catalytic subunit beta)
- PRKAR2B (protein kinase cAMP-dependent type II regulatory subunit beta)
- PTGER4 (prostaglandin E receptor 4)
- PTX3 (pentraxin 3)
- RGS13 (regulator of G protein signaling 13)
- RNF128 (ring finger protein 128)
- RTN1 (reticulon 1)
- S100A8 (S100 calcium binding protein A8)
- SDC1 (syndecan 1)
- SERPINB5 (serpin family B member 5)
- SERPINE2 (serpin family E member 2)
- SINHCAF (SIN3-HDAC complex associated factor)
- SNAP25 (synaptosome associated protein 25)
- SORL1 (sortilin related receptor 1)
- SOX11 (SRY-box transcription factor 11)
- SPRY2 (sprouty RTK signaling antagonist 2)
- SPRY4 (sprouty RTK signaling antagonist 4)
- SRPX2 (sushi repeat containing protein X-linked 2)
- STX1A (syntaxin 1A)
- TCN1 (transcobalamin 1)
- TFF1 (trefoil factor 1)
- TGFA (transforming growth factor alpha)
- TM4SF1 (transmembrane 4 L six family member 1)
- TMEM158 (transmembrane protein 158)
- TRIB2 (tribbles pseudokinase 2)
- UGT2B28 (UDP glucuronosyltransferase family 2 member B28)
